BRD-K31706415_-666_HA1E_6.0_h_10.0_um
Homo sapiens, Harmonizome dataset LINCS L1000 CMAP Signatures of Differentially Expressed Genes for Small Molecules

Set type: small molecule perturbation
Association: gene-small molecule associations by differential expression of gene following small molecule perturbation
Measurement: gene expression by L1000 assay

Increased expression (65):
AMIGO2 DPP4 DKK1 HERPUD1 TXNIP ADRB2 TEX10 DUSP5 SYT11 QSOX1 KRT18 ETV5 NIBAN1 MT2A CNIH3 PSPH TRIB3 MGP GDF15 PLAAT1 GALNT6 RRS1 PLAT STK39 PSAT1
CCND2 ST3GAL5 NR3C1 KIF14 CGRRF1 SRC PEG10 ARHGEF2 TMC5 SNHG32 CEBPB CYP1B1 MT1X MAPK13 CTSH FBP1 DUSP6 SPATS2L AARS1 DDIT4 TSC22D3 HMOX1 PNMA8A PLSCR3 TM4SF1
SLC1A4 LGALS3 CCL18 PHLDA1 ASNS DDIT3 EPCAM ZNF586 GZMB SGCE ABCA1 PTPRE TGFA GLS CDKN1A

Decreased expression (49):
APOL1, ID1, 1060P11.3, CKB, HMG20B, NOX1, TMEM45A, FABP5, CLIC4, CLIP3, MAP7, TFF1, PECAM1, GBP1, CSRP1, CA12, ADM, SDC2, PLAGL1, PCK1, HEATR1, SERPINB3, ETS2, TMEM47, ERBB2,
ID2, AUTS2, GSTM3, ACKR3, FGFR2, CA2, CTNNA1, CSRP2, DPYSL3, RGS5, EDN1, SGK1, VCAM1, SORD, CD200, MEIS2, EGF, CXCL8, SOD2, NELL2, HSPA2, SLC6A8, SLC2A1, H2BC5
